Organism: Mus musculus
Source: Enrichr library TF Perturbations Followed by Expression
Set type: genes differentially expressed after knockdown, knockout, mutation or overexpression of the named gene
Resource: http://www.ncbi.nlm.nih.gov/geo/

Up-regulated or higher (4):
- Ttr (transthyretin)
- Hkdc1 (hexokinase domain containing 1)
- Gkn1 (gastrokine 1)
- Gkn2 (gastrokine 2)

Down-regulated or lower (514):
Acot9, Acta1, Actb, Actg1, Actn1, Actn4, Actr3, ADSS, Ahcy, Ajuba, Akap12, Akr1a1, Aldoa, Amotl2, Anp32b, Anxa1, Anxa3, Anxa5, Ap2m1, Aprt, Arf1, Arf4, Arhgdia, Arl4c, Arl6ip1,
Arpc2, Arpc3, Asah1, Asns, Atp5f1a, Atp5f1b, Atp5f1d, Atp5mc3, Atp5mf, Atp5mk, Atp5pb, Atp5pd, Atp5pf, Atp6v0c, Atp6v0e, Atp6v1f, Atxn10, B2m, Banf1, Basp1, Bex1, Bex3, Bex4, Bsg, Btf3,
C1qbp, Cacybp, Cald1, Calm1, Calm2, Calr, Capn2, Capns1, Capza1, Capza2, Capzb, Ccn2, Ccng1, Cct2, Cct4, Cct5, Cct6a, Cct7, Cd24a, Cd81, Cdc34, Cdc42, Cdh1, Cdk1, Cdk4,
Cfdp1, Cfl1, Chchd1, Chchd2, Cited2, Cks1b, Cks2, Cldn6, Cltc, Cnbp, Cnih1, Cnn2, Cnn3, Col18a1, Col1a1, Cox4i1, Cox5a, Cox5b, Cox6a1, Cox6b1, Cox6c, Cox7a2, Cox7a2l, Cox8a, Coxfa4,
Cripto, Csde1, Cse1l, Csrp2, Cstb, Ctbp2, Ctnnb1, Ctsd, Ctsl, Cul4b, Cyb5a, Cyc1, Ddb1, Ddit4, Ddx17, Ddx3x, Ddx5, Dek, Dhx15, Dnajc8, Dpy30, Dsp, Dstn, Dync1i2, Dynll1,
Eef1a1, Eef1b2, Eef1g, Eef2, Eif1, Eif2s2, Eif3a, Eif3d, Eif3e, Eif3f, Eif3g, Eif3i, Eif3k, Eif4a1, Eif4a2, Eif4g2, Eif4h, Eif5a, Elob, Erh, Ero1a, Errfi1, Eya4, F2r, F3,
Fam25a, Fat1, Fau, Fkbp1a, Fkbp3, Flna, Flot2, Fn1, Fnbp1l, Fnta, Fxyd6, Gabarap, Gapdh, Gars1, Gdi2, Gja1, Glrx3, Cycs, Gnai2, Gng5, Golga7, Gps1, Gpx1, Gpx4, Grb10,
Gsn, H19, H2ax, H2az1, H3f3b, Hax1, Hcfc1r1, Hdac1, Hint1, Hmgn1, Hnrnpa0, Hnrnpa2b1, Hnrnpa3, Hnrnpab, Hnrnpc, Hnrnpf, Hnrnph1, Hnrnpk, Hnrnpu, Hnrnpul1, Hsp90aa1, Hsp90ab1, Hsp90b1, Hspa5, Hspa8,
Hspb1, Hspd1, Hspe1, Ier3, Ifit3, Ifitm1, Ifitm2, Ifitm3, Igfbp2, Igfbp4, Impdh2, Itga6, Itm2a, Jpt2, Kpna2, Krt18, Krt8, Lamp1, Laptm4a, Lbr, Ldha, Lgals1, Magoh, Marcksl1, Matr3,
Mcl1, Mdh2, Mdk, Mdm2, Mfge8, Morf4l1, Morf4l2, Mrfap1, Mrpl24, Msh6, Msn, Mtm1, Myadm, Myl12a, Myl6, Naca, Nae1, Nanog, Nap1l1, Nckap1, Ndufa1, Ndufa13, Ndufa2, Ndufa7, Ndufb11,
Ndufb4, Ndufb6, Ndufv2, Nedd4, Nedd8, Nhp2, Nme1, Nme2, Nono, Npm1, NR1I4, Nucleolin, Nudcd2, Nutf2, Oaz1, Odc1, P4hb, Pabpc1, Pabpn1, Pacsin2, Paics, Paip2, Pcbp1, Pcbp2, Pcna,
Pdcd5, Pebp1, Perp, Pfdn1, Pfn1, Pgam1, Pgk1, Pgrmc1, Phgdh, Phlda1, Phlda3, Phldb2, Pkm, Plin2, Plp2, Pno1, Polr1d, Polr2g, Polr2l, Polr2m, Ppia, Ppib, Ppid, Ppp1ca, Ppp1cb,
Ppp1cc, Ppp2ca, Ppp2r1a, Prdx1, Prdx2, Prkci, Prmt1, Prpf8, Prtg, Psma2, Psma3, Psma4, Psma5, Psma6, Psmb4, Psmb5, Psmb6, Psmb7, Psmd12, Psmd14, Psmd6, Psme2, Ptges3, Ptma, Pmp22,
Rab1a, Rack1, Ran, Ranbp1, Rbbp4, Rbbp7, Rbm3, Rbms1, Rbmxl1, Rbp1, Rheb, Rhoc, Rnf128, Rnps1, Romo1, Rpl10, Rpl10a, Rpl11, Rpl12, Rpl13, Rpl13a, Rpl14, Rpl15, Rpl17, Rpl18,
Rpl18a, Rpl19, Rpl21, Rpl22, Rpl22l1, Rpl23, Rpl23a, Rpl24, Rpl26, Rpl27, Rpl27a, Rpl28, Rpl3, Rpl32, Rpl34, Rpl35, Rpl35a, Rpl36, Rpl36a, Rpl36al, Rpl37a, Rpl38, Rpl4, Rpl41, Rpl5, Rpl6,
Rpl7, Rpl7a, Rpl8, Rpl9, Rplp0, Rplp1, Rplp2, Rps10, Rps11, Rps12, Rps13, Rps14, Rps15, Rps15a, Rps17, Rps18, Rps19, Rps2, Rps20, Rps21, Rps23, Rps24, Rps25, Rps26, Rps27,
Rps27a, Rps27l, Rps28, Rps29, Rps3, Rps4x, Rps5, Rps7, Rps8, Rps9, Rpsa, Rras2, S100a10, S100a11, S100a6, Sarnp, Scpep1, Sdhb, Sec61g, Sem1, Septin4, Septin7, Serpine2, Serpinh1, Set,
Sfr1, Sgk1, Spp1, Sinhcaf, Skp1, Slc25a3, Slc25a4, Slc25a5, Slc2a1, Slc2a3, Slirp, Snrpb, Snrpd2, Snrpe, Snrpg, Snu13, Snx17, Sox2, Sparc, Spcs1, Spint2, Sptan1, Srp14, Srsf5, Ssr2,
Ssr3, Stmn1, Sumo1, Sumo2, Swi5, Tagln, Tbca, Tbrg1, Tceal8, Tceal9, Tcp1, Tdg, Thbs1, Timm17a, Timm23, Tjp1, Tma7, Tmed9, Tmem165, Tmsb10, Tmsb4x, Tomm20, Tomm6, Tpi1, Tpm1,
Tpm4, Tpt1, Trh, Trim28, Tsc22d1, Tspan3, Tuba1b, Tubb2b, Tubb6, Txndc17, U2af1, Uba2, Ubc, Ube2c, Ube2d3, Ube2e1, Uba52, Ubxn1, Uqcrb, Uqcrc2, Utp3, Vbp1, Vcl, Vcp, Vdac1,
Vdac2, Vdac3, Vgf, Vim, Vps35, Wnk1, Ybx3, Ywhab, Ywhae, Ywhah, Ywhaq, Ywhaz, Zfp42

Set: GATA3 OE MOUSE GSE12999 CREEDSID GENE 2531
Study: GSE12999
